MeCP2 Olfactory epithelium knockout GSE71126
Mus musculus, Enrichr library RNA-Seq Disease Gene and Drug Signatures from GEO

Study: GSE71126
Set type: genes differentially expressed between conditions of a GEO RNA-seq study
Resource: http://www.ncbi.nlm.nih.gov/geo/

Up-regulated or higher (499):
Bkgd, 5430402E10Rik, Cdcp3, Aars1, Abca13, Abca3, Abca5, Abcc1, Abcc4, Abhd2, Aco2, Acox1, Acsl1, Acsl6, Acsm4, Actb, Actg1, Actn4, Adcy3, Add1, Adh1, Adipor1, Aff4, Agpat3, Agtpbp1,
Ahcyl1, Ahnak, Ak1, Akr1a1, Aldh1a1, Aldh2, Aldoa, Amelx, Ank, Ank2, Ank3, Ankrd17, Ano2, Apba1, Apc, Aplp1, Aplp2, Apoe, App, Aqp4, Aqp5, Arf1, Arhgap35, Arhgef12, Arhgef28,
Arid1a, Ash1l, Atf5, Atn1, Atp1a1, Atp1a2, Atp1b1, Atp2a2, Atp2a3, Atp2b1, Atp5f1a, Atp5f1b, Atp9a, Atxn7l3b, B4galnt3, BB114814, BC048546, Birc6, Bpifb4, Bpifb6, Bpifb9b, Bptf, Bsn, Cacnb3, Calm1,
Calm3, Calr, Camk2d, Canx, Ca6, Cbr2, Ccdc40, Ccni, Ccpg1, Cd55, Cds1, Ceacam1, Ces1a, Ces1d, Chd4, Chd9, Chga, Ckb, Clgn, Clstn1, Clstn2, Cltc, Cmip, Cmtm4, Cnga2,
Cnga4, Cngb1, Cnot1, Cntn4, Copa, Cpd, Cpe, Cplx2, Crisp1, Cs, Ctnna1, Ctnnb1, Ctsb, Ctsd, Cyb5r3, Cyfip2, Cyp1a1, Cyp2a5, Cyp2f2, Ilrun, Katnip, Dag1, Dazap2, Dcdc2a, Dctn1,
Ddb1, Dlg2, Dmbt1, Dnajb14, Dnase1, Dock8, Drosha, Dsp, Dst, Dtx1, Dync1h1, Dynll2, Ebf1, Ebf2, Ebf3, Ece1, Eef1a1, Eef1a2, Eef2, Efna3, Efr3b, Eif1, Eif3a, Eif3c, Eif4b,
Eif4g1, Eif4g2, Eif4g3, Elavl3, Elmod3, Eml2, Enam, Endod1, Eno1, Entpd5, Epas1, Epb41l1, Epb41l3, Erbin, Erdr1x, Ezr, Faim2, Fam120a, Fat1, Fbxo10, Fetub, Fgf12, Flrt1, Fmn2, Fmo5,
Fmo6, Fstl5, Fth1, Ftl1, Furin, Gabbr2, Gapdh, Gcnt2, Gfpt1, Gfy, Glg1, Glul, Gm11992, Gm14743, Gm28661, Gnal, Gnao1, Gnas, Gnb1, Gng13, Golga4, Gorasp2, Got2, Gpr155, Gpx6,
Gsk3b, Gstm1, Gsto1, Gtf2i, H2bc21, H3f3b, Hcn2, Hdgf, Hdlbp, Hectd1, Herc1, Herc2, Herpud1, Hipk1, Hivep1, Hk1, Hnrnpf, Hnrnpk, Hnrnpm, Hnrnpul1, Hnrnpul2, Homer2, Hsp90ab1, Hspa5, Hspa8,
Huwe1, Igf1r, Igfbp5, Igsf8, Il6st, Impdh1, Insig1, Iqgap1, Iqgap2, Irak1, Itm2b, Jak1, Jup, Kat2b, Kat6a, Kcnab2, Kcnb1, Kcnc4, Kcng1, Kcnmb3, Kidins220, Kif1a, Kif1b, Kif5a, Kif5b,
Kirrel2, Klc2, Klhl5, Krt5, Ksr2, Lamp1, Larp1, Ldhb, Ldhd, Lhx2, Lima1, Limch1, Lpcat4, Lpgat1, Lrba, Lrrc3b, Lrrc59, Lrrn1, Ltf, Ly6e, Lyst, Macf1, Macroh2a1, Map1a, Map1b,
Map3k19, Map4, Mapk8ip1, Mapk8ip2, Mapre2, Megf9, Mia3, Mmp15, mt-Nd6, Mtcl1, Mtss2, Mtus1, Muc5b, Mup5, Myh9, Myo5a, Myo5b, Myo6, Nbea, Ncam1, Ncoa1, Ncoa6, Ncor1, Ncor2, Ndrg3,
Nedd4, Nfe2l1, Nfe2l2, Nfic, Nfix, Nptxr, Nqo1, Nsf, Nsg1, Nucb1, Numa1, Nwd1, Obp1a, Obp1b, Obp2a, Obp2b, Ogdh, Olfm1, Omp, Ormdl3, Os9, P4hb, Pabpc1, Papss2, Parva,
Pcbp1, Pcbp2, Pcdh10, Pcolce2, Pcp4l1, Pcyox1, Pde1c, Pde4a, Pde7b, Pdia3, Pdzd2, Pex5l, Pgam1, Pgd, Gpi1, Pigt, Pink1, Pitpnc1, Pkm, Plekhb1, Plxna1, Plxna4, Plxnb2, Polr2a, Por,
Ppp2r2c, Ppp3ca, Prnp, Prpf8, Prrc2a, Prrc2b, Prrc2c, Psap, Ptma, Ptp4a3, Ptprg, Purb, Pygo1, Qsox1, Rab11fip4, Rab6a, Rab6b, Rab7, Rad21, Rap1gds1, Rbm15b, Rd3, Rfk, Rgs3, Ric8b,
Robo2, Rpl4, Rpl8, Rpn1, Rpn2, Rtn1, Rtn3, Rtn4rl1, Rtp1, Rtp2, Rufy3, Saraf, Scd2, Scn3b, Scn4b, Scn5a, Scn9a, Scrn1, Sdc3, Sdha, Sdk1, Sec16a, Sec61a1, Sel1l, Sema7a,
Serinc3, Serpina3n, Serpine2, Sesn3, Sf3b2, Sfpq, Sft2d2, Sgpl1, Sh3pxd2a, Slc12a2, Slc22a20, Slc24a2, Slc25a35, Slc25a5, Slc27a2, Slc38a2, Slc4a4, Slc60a1, Slc6a6, Smarca4, Snap25, Snrk, Sorl1, Sort1, Sparcl1,
Spint2, Spock1, Spock2, Sptan1, Sptbn1, Srebf1, Srpra, Ssx2ip, Stom, Stoml3, Stxbp1, Sult1c1, Sun1, Sv2c, Syne2, Syngr1, Synj2, Syp, Syt1, Syt11, Syt7, Tenm2, Timp3, Tkt, Tle3,
Tm9sf3, Tmbim6, Tmed10, Tmem63b, Tmem64, Tmem94, Tnfrsf21, Tnks, Tollip, Tom1, Trim66, Trip12, Trnp1, Trp53inp2, Tsc22d1, Tshz1, Tshz2, Tspan7, Tspyl4, Tuba1a, Tubb5, Tubb3, Tubb4b, Uba1, Ubap2l,
Ubb, Ubc, Ubl3, Ubqln1, Ubr3, Ubr4, Ubr5, Umodl1, Vamp2, Vcp, Vmo1, Wbp2, Wdfy3, Wfdc2, Wnk1, Wwc1, Xpr1, Ybx1, Ywhab, Ywhae, Ywhaz, Zbtb7b, Zmiz1, Zfp106

Down-regulated or lower (496):
Zfp579, RP23-281F13, Atp8b4, Noct, Ddx3y, AC109138, Ddx39b, Sult1d1, Mgp, Alms1, Eif2s3y, Tmem72, Hnrnpa3, Pnn, Lum, Atp5mk, Serpinb11, Wfdc18, Dusp11, Dbp, Scgb1b27, mt-Cytb, Rpl41, Sox11, Rpl10a,
mt-Co3, Rpl32, Rsrp1, Rpl7, Nemf, Tceal9, Atrx, Drc3, Cfap69, Srsf11, Ccdc17, Lgals1, Mslnl, Slc25a37, Atp5mf, Stmn1, Phf20l1, Nrbp2, Gpc2, Tex15, GM9864, Srsf1, Rps14, Rpl27a, Rpl17,
Cspp1, Or12j4, Mtf2, Zfp386, Gpx3, mt-Atp8, Pabpn1, Camk2a, Gpx4, Thoc2, Stx3, Plagl1, Eif2s2, Saxo2, Txnip, Atp5if1, Matr3, Gm10275, Trim24, Rps24, Zbed6, Dynlt1f, 9930111J21Rik2, Prpf39, mt-Nd5,
Zfp523, Wdr13, Zmym6, Zfp638, Lcorl, Tmsb4x, Bpifa1, Dcp1b, Appl1, Cst3, Mical2, Sumo1, Ppp1r9a, Tagln, Zfp467, Gm17131, Ppia, Manea, Ddx5, Gm45038, mt-Nd4l, Zfp644, Krit1, Hspb1, Prxl2b,
Gm14744, Skp1, Zkscan3, Lyz2, Jun, Gkn3, Tef, Inmt, Vwa3a, Ppp4r1l-ps, Cfap100, Ubxn11, Snrnp70, Rpl31, Mup4, Tspoap1, Mapk8, Tgfbr1, Kcnc3, Rgs11, Trim39, Dynlt1b, Naca, Btaf1, Gm15500,
Arglu1, Srsf5, Zfp207, Rps6-ps4, Ift74, Elf5, Nopchap1, Nr1d2, Bicd1, Rpl34, Fam227a, Rbm3, Cfap70, Tardbp, Hsph1, Traf5, Fam193b, Steap2, mt-Nd4, Tpm4, Plekha6, Agr2, Atxn2l, Ide, Myo9b,
Nfat5, 2310057J18Rik, Hexd, Ahi1, Ankrd12, Leng8, Hnrnph1, Rps27a, Map2, Ppp2r5a, Sh3bgrl, Or2y7, Prdx1, Stk36, Rps12-ps3, Rps4x, Tra2a, Rps27, Tst, Fam135a, Ap3m1, Dnajb1, Zfp62, Rpl13a, Rsrc2,
Tac4, Rpl21, Gm7536, Dynlt3, S100a6, Coxfa4, Hdac2, Atp7b, Ints6l, Sumo2, Agrn, Rps7-ps3, Mmp13, Gm28439, Sec14l2, Gpm6a, Hsp90aa1, Rpgr, Ptprs, mt-Nd3, Thoc1, Rpl11, Sparc, Nphs1, Tsku,
Rpl10-ps3, Cfap74, Rbm39, Chil6, Iigp1, Hspa1b, Arhgef2, S100a1, Pon3, Srrm2, Crocc, Wdr17, H3f3a, Fnbp4, Sf3b1, Araf, Rpl18a, Fap, Ccdc39, Mybl1, Atp6v0a4, Lrrc23, Zscan26, Tmem132a, Ugt2a1,
Mat2a, Cfap44, Mbd6, Mlf1, Flna, Ccp110, Paxbp1, Far1, Ttc14, Eif4a2, Sfi1, Ddx17, Smc5, Cfap65, Clk4, Dtx3, Srsf3, Psmc6, Rpl38, Ppox, Ssb, Sned1, Cfap46, Kif9, Ltap1,
Son, Pon1, Lcn4, Kdm5d, Prss36, Zc3h7a, Gm42785, Hmgn3, Cep83, Srsf2, Gpbp1, Srek1, Hook3, Ivns1abp, Stag2, Cep290, Dzip3, Ogn, Gm43960, Npm1, Zfp518a, Or4e5, Rps17, Clasp2, Map4k2,
Cyp2g1, Pcf11, Rab36, Hnrnpc, Lrriq1, Cyb5a, Lcn11, AU021092, B2m, Fgd4, Col1a1, Gm17132, Ibsp, Moxd1, Peg3, Mdm4, Scgb1c1, Slc26a7, Dnaja1, Xpo1, Mtrnr2l7, Paics, Rps21, AW549877, Rps15a,
Reg3g, Zcchc7, Ephx1, Pla2r1, Vps35, Csrp2, Orc4, Ttll3, H2-Aa, Cept1, Slc35a3, Tmx3, Luc7l2, Col1a2, Arhgap40, Myl6, Ugt2a2, Rb1cc1, Dnah11, Arhgap33, Rplp1, Nfasc, Or4k15, Sub1, Ell3,
Tctn1, Grip2, Clasrp, Ttll10, Gigyf1, Gpatch8, Lypd2, Rps25, Gpcpd1, Cetn3, Calm2, Kcnj5, Macrod1, Rps16, Fus, Dstn, Ccnt2, Pik3c2a, Carns1, Rgr, Zfp397, Zgpat, Gm37515, Spp1, Rpl26,
Odad4, Arhgef38, Lcp2, Mt2, Cops2, Tmsb10, Psip1, Ccdc187, Adam28, mt-Atp6, Ninl, Rps26, Psg16, Ube3a, Srsf10, Ldb1, Rpl23a, Ebf4, Akap8l, Il11ra1, Lcn3, Hint1, Bpifb9a, Rgs5, Per2,
Ccl21a, Hdac11, Mapk11, Rpsa, mt-Nd2, Cpsf6, Dynlt1c, mt-Nd1, Zfp950, Eif4a1, AC149090, Bpifb3, Eya4, Il33, Ermn, Stmn3, Ccnl1, Postn, Rbm4b, Dalrd3, Rbm5, Kmt5c, Ttll6, Usp48, Mterf3,
Tia1, Sult1e1, Dab2, Osbpl8, Cox6c, Plppr3, Adgb, Slc66a3, Ogt, Rock1, Rps3a1, Hnrnpu, Zc3h11a, Rps7, Abcc10, Pnisr, Rpl30, Celsr3, Ppip5k1, Eif3e, Serinc1, Ccdc33, Rpl15, Bclaf1, Chuk,
Rpl35a, Scai, Mafg, Luc7l3, Celf3, Nin, Hspa1a, Fubp1, Stap1, Carmil3, Scn8a, Scgb2b27, Or2l13, S100a5, Casp3, Safb2, Hnrnpdl, mt-Co2, GM21897, Sec14l5, Ccnl2, Aldh1a7, Vamp1, Stmn2, Slc38a6,
Nktr, Rps5, Gramd1c, Rps3, Ergic2, Pnpla3, Sspo, Mapk15, Ccdc88a, Fmo1, Hnrnpa1, Rpl35, mt-Co1, Lztfl1, Ypel4, Dram2, Cfap36, Tyro3, Gm4631, Cyp4v3, Yme1l1, Tnrc6a, Tmprss2, Clk1, Snapc3,
Dcn, Ube2b, Ankrd16, Nxf1, Zranb2, Srsf7, Mecp2, Cd36, Brd8, Rbm25, Atp6v1c2, Lamp2, Tasor, Tubb2b, Gm42669, Pign, Phip, Gm42927, Rbmx, Lmtk3, Cnbp
